Cytogenetic Shpu Gradual Restoration GSE76874 1
Mus musculus, Enrichr library RNAseq Automatic GEO Signatures Mouse

Study: GSE76874
Set type: genes differentially expressed between conditions of a GEO RNA-seq study

Up-regulated or higher (250):
9930111J21Rik2, Abhd15, Acox3, Adcy7, Ago4, Akna, Ankle2, Anln, Ap2a2, Arhgap11a, Arhgap9, Arl8a, Arpc1b, Arrdc4, Asah1, Atp6v0b, Atp6v0e, Atp6v1b2, Atp6v1c1, Atp6v1h, Aurka, Bacc1, BC017643, Bloc1s4, Brpf1,
C1ra, Casp9, Ccdc69, Ccnb1, Ccnb2, Ccne1, Ccnf, Cd300a, Cdca3, Cdk1, Cdkn2c, Cic, Clcn4, Clec7a, Clock, Coro1a, Coro1b, Crk, Crkl, Crlf3, Csf1r, Csf2ra, Csf2rb2, Ctsh, Ctss,
Cyth2, Cyth4, Dck, Dnhd1, Dock8, Dok3, Donson, Dync1h1, E2f8, Ehbp1l1, Ep300, Evi5, Fam168a, Fes, Fgd2, Foxj2, Foxm1, Fuca2, Fzr1, Gas2l3, Gltp, Gng2, Gpn2, Gpr15, Gpx1,
Grn, Gvin3, Hacd4, Hcls1, Hectd4, Herpud2, Hexa, Higd2a, Hnmt, Hpcal1, Ifnar1, Il4ra, Il6ra, Inpp5d, Itgal, Jpt1, Kctd12, Khnyn, Kif14, Kif23, Kmt2c, Kpna2, Lair1, Laptm5, Lpl,
Lrp1, Ltbp1, Lyn, Lyz2, Macf1, Man2b1, Map3k11, Map3k3, Map4, Map4k4, Mef2a, Mex3c, Milr1, Mki67, Mpeg1, Mtch1, Myd88, Myo1f, Myo9a, Naip5, Naip6, Nceh1, Ncoa3, Ncor2, Nek7,
Nfatc1, Nfkbie, Nfya, Nlrc4, Nmb, Nod1, Nostrin, Nptn, Ocel1, Orai1, Osbpl11, P2ry1, Pacs2, Pcyox1, Penk, Pgap6, Pi4kb, Pif1, Pik3cd, Pkig, Plk1, Polb, Ppp1r9b, Pptc7, Prc1,
Prex1, Prkar1b, Prkcd, Prl8a1, Prr14l, Ptgs1, Ptms, Ptpn1, Ptpn18, Pycard, Pygo2, Rab14, Rab1b, Rab3ip, Rac1, Racgap1, Ralgapa2, Rbl1, Rcan3, Rchy1, Rel, Relt, Rere, Rgs2, Rin2,
Rnf24, Rnf6, Rnpep, Rps6ka1, Rufy1, Rybp, S1pr2, Samd4b, Sbno2, Scand1, Sdr39u1, Selenop, Sell, Sema4a, Serinc3, Sft2d2, Sh2b3, Sh3bgrl3, Sh3bp5, Sh3tc1, Skap2, Slc15a4, Slc25a12, Slc25a25, Slc39a3,
Slc9a1, Slc9a9, Smap2, Snx20, Snx27, Sorl1, Spi1, St3gal2, Stard8, Stau1, Stx12, Stx7, Syk, Tacc3, Tbc1d14, Tcea3, Tet3, Thap11, Themis2, Tln1, Tlnrd1, Tlr4, Tm6sf1, Tmem150b, Tmpo,
Tnfaip8l2, Tnfsfm13, Tom1, Tpm4, Tpst2, Tpx2, Trrap, Ttyh3, Ubr3, Ucp2, Uevld, Ugdh, Unc93b1, Vamp3, Vnn3, Vps18, Ywhaz, Zbtb18, Zbtb7a, Zbtb7b, Zfp467, Zfp592, Zfp710, Zfyve26, Sp2

Down-regulated or lower (250):
Aasdhppt, Abcd2, Abhd17b, Acss1, Adam2, Adamtsl5, Adgra2, Adgrg1, Agps, Angptl4, Ap3s1, Arhgef40, Arl4a, Armcx1, Armcx4, Armcx6, Atg12, Atrip, AU019823, B3gnt2, B3gnt9, BC003331, Bcat1, Bet1, Bhlhe41,
Bmerb1, Bmyc, Boc, Btbd19, Ca12, Cables1, Catsperz, Ccdc85a, Ccl3, Cdadc1, Cdo1, Cebpz, Cecr2, Cfap36, Cfap418, Chic2, Chlsn, Chrm2, Cimip5, Cirbp, Cldn12, Cldn23, Clec18a, Clec2i, Cntnap1,
Coasy, Cobll1, Col13a1, Coq9, Cpeb1, Crim1, Ctla2a, Cyp2b10, D16Ertd472e, Dctd, Ddx50, Dio2, Dmkn, Dnai1, Dnttip2, Draxin, Eaf1, Egln3, Eln, Eno3, Entpd4, Entpd4b, Eola1, Hlf, Ephx2,
Etv6, F2rl2, F2rl3, Fam174b, Fam43a, Filip1, Fndc3a, Gcnt4, Gemin2, Gla, Glt8d2, Gm10053, Gm12502, Gm14494, GM28285, Gm6863, Greb1, Gstcd, Gstm1, Gstm5, Gstt2, Gtpbp8, Guk1, Haus2, Heg1,
Hgd, Hif3a, Hmgb3, Hsd17b1, Hsf3, Hspa2, Htra1, Hyi, Ifitm7, Ifngr1, Ift56, Il17rb, Irs1, Isca1, Kank1, Kctd15, Kif21a, Klhl5, Krr1, Krt23, Lama1, Lamb1, Lep, Lgalsl, Lims2,
Lrp2, Lrp3, Lrrc24, Lrrn2, Lrtm1, Mcf2l, Mcfd2, Mlx, Mlxipl, Mrc2, Mrpl44, Msantd3, Msi2, Msl2, Mt2, Muc13, Myb, Myo6, Nanp, Nckap1, Nek6, Nkain1, Nmd3, Noazfp, Nog,
Nrgn, Nsa2, Ntpcr, Nucb2, Nudt16, Oaf, Pcdh7, Pcgf6, Pcsk4, Pdhx, Pdzd2, Pex14, Pex39, Phykpl, Pi4k2b, Pik3ip1, Pla2g6, Plch2, Plekhh2, Rbp4, Ppl, Prdx6, Prickle1, Prkaa2, Prodh,
Ptk7, Rab34, Rad1, Rae1, Rapgef4, Rcor2, Reep6, Rgs8, Rimbp3, Rnase10, Rnf43, Rnmt, Rpap2, Rps25, Rsad1, Rtn4r, Runx2, Scamp1, Sccpdh, Sec22a, Sema3c, Serpinh1, Sipa1l1, Six5, Slc10a7,
Slc24a3, Slc29a3, Slc2a13, Smarcad1, Smim19, Sox12, Sox6, Spag4, Spata24, Spon2, Spred2, Ssbp2, St6galnac4, Supv3l1, Tacc2, Tafa5, Tbc1d9b, Tcam1, Tcf7l1, Tlcd1, Tmem191, Tmem53, Tmem65, Tmem87a, Tmx4,
Tnfaip6, Tshz2, Tsr2, U2surp, Uba5, Ube2q2, Ubox5, Umodl1, Unc5a, Usp2, Wfdc12, Wwtr1, Xxylt1, Ydjc, Zbtb1, Zfand1, Zfas1, Zfp13, Zfp239, Zfp266, Zfp507, Zfp580, Zfp78, Zfp799, Zfp839
